Organism: Homo sapiens
Source: Harmonizome dataset Tahoe Therapeutics Tahoe 100M Perturbation Atlas
Set type: drug perturbation
Association: gene-drug perturbation associations by differential expression of gene following drug perturbation
Measurement: gene expression by RNA-seq

Increased expression (100):
LMO7, MACC1, SPTBN1, MYO1E, NCKAP5, STK24, ZMYND8, SNTB1, IFNGR1, EPS8, RUNX1, CCNL1, SYNE2, ARHGAP26, DSPP, MGAT5, PTBP3, BTBD9, ERBIN, NAMPT, ZNF292, EXT1, YAP1, ST14, XDH,
MEIS2, B4GALT5, DSCAM, CXCL8, FMN1, FNIP2, SLC12A2, PRELID2, ATXN1, TBL1XR1, SERINC5, CPEB4, RNF43, FOXP1, ZBTB20, NFKBIZ, RHOBTB3, VMP1, TJP1, AKAP13, ETNK1, AOPEP, PHF3, USP54, PTEN,
TOP2A, NRIP1, UBE2H, DENND4C, SMURF1, ATP11A, OCLN, MAN1A1, ADAM10, EGLN3, KLF3, RAB11FIP1, ADD3, MTUS1, H1-0, TRIM2, MAP3K1, MAL2, RASSF6, ARHGAP5, EIF4G2, PLAUR, SCD, VPS13B, FHIP1A,
ITGA6, SORBS1, ZKSCAN1, PRKCA, IGF2R, MBNL2, MUC13, TNFRSF10B, SPATA13, MAP3K20, PHACTR4, GSK3B, B2M, YWHAZ, ELF3, CDC42BPA, UTY, CREB3L2, DUSP16, SCAPER, NCOA2, FAT1, TMEM62, DST, BCLAF1

Decreased expression (100):
TPT1, INTS6, HSPA5, RIGI, PTMA, EGR1, GAPDH, HCN1, LYZ, HSP90B1, RPL35A, PLSCR2, P4HB, IFI6, RSAD2, IFIT3, MORF4L2, RPL34, MUC20, HSP90AA1, TNS4, TMSB10, RPLP1, XAF1, FTL,
PKM, RPL23, ANXA2, CHST11, GCLC, IFIT2, RPS8, RPL19, DDX60L, ACTG1, RNF213, DDX60, PLA2G2A, GMDS, RPS24, CALR, MAP7, MT2A, ZSWIM6, RPL37A, AGR2, NPSR1, EZR, HSPH1, HLA-B,
ERO1A, RPS6, S100A6, CANX, RPL31, VDAC1, S100A10, HLA-C, IER3, GNAS, RPL37, MX1, HM13, VCL, LOC112694756, POU2F2, HMGB1, UGDH, SP100, RPS19, RPL12, AP3B1, RPL11, UBAP2, DNAJC3,
GOLPH3L, STS, RPS27, RPS3, DNAJA1, GFPT1, RBCK1, IGFBP3, RPS29, RPS17, TPM4, EIF4G3, ISG15, MXD1, PMP22, SERP1, TTC3, RPL38, S100A11, OAS2, POF1B, ZCCHC7, MCL1, S100P, POTEF

Gene set: Gefitinib_COLO 205
Gefitinib perturbation in COLO 205 cell line (Tahoe Therapeutics)
